Organism: Mus musculus
Source: Enrichr library RNAseq Automatic GEO Signatures Mouse
Set type: genes differentially expressed between conditions of a GEO RNA-seq study

Up-regulated or higher (250):
Cd74, Aurkb, Cdc42se1, Cyp2d22, Grn, Nectin2, Copb2, Tnfaip1, Numbl, Gm5884, Prdm15, Desi1, Gm5559, Cda, Surf4, Vdr, Cd68, Aurka, Yipf3, Krt13, Fdps, Rbm38, Spryd3, Sec22b, Hypk,
Ypel5, Atg13, Ddx23, Cks1b, Porcn, Ets2, Arrdc4, Cyp2ab1, Coasy, Klf4, Cercam, Hapstr1, Cep55, Rnf31, Itpk1, Prrc1, Arfgap1, Slc4a7, Nhsl3, Dap, Gm28437, Arl1, Sbf1, Foxred2, Pycr1,
Abhd6, Slc26a6, Col5a3, Eps8, Gadd45a, Slc20a1, Tmc6, Tgfb1, Sec23a, Pheta1, Stambpl1, Tmc7, Lats2, Ecm1, Plekhg6, Limk1, Acvr2b, Epb41l4b, Nek2, Ube2g2, Ucp1, Tars1, Gga2, Celsr3, Gramd1a,
Gem, Ciart, Aars1, Usp35, Slc12a4, Gbf1, Srebf2, Lrp8, Lgals3, Vcan, Entpd2, Arl6ip1, Vopp1, Selenow, Syvn1, Mtss1, Aldh18a1, Plod1, Cmip, Mreg, Sntb2, Cbr3, Stard5, Sec24a, Pmm1,
Whamm, Kif22, Slc39a7, Bhlhe41, Qsox1, Slit1, Sat1, Dcaf12, Psrc1, Gorab, Gm6736, Steap1, Pde10a, Basp1, Cdr2, Mcfd2, Sncg, Cks2, Tmem97, Gabpb1, Rab32, Rcor2, Slc35f6, Siah2, Cyp4b1,
Itgad, Kdelr2, Uap1, Necap1, Pprc1, Rab3ip, Zbtb21, Tnfrsf23, Arhgef39, Prl2c3, Hr, Wdr75, Sar1a, Troap, Ptx3, Pgrmc2, Tmem11, Vat1, Prg4, Ptgs1, Nckipsd, Aen, Dlgap5, Gpc1, Ppan,
Shisa5, Kifc1, Hsd17b7, Sh2d6, Kdelr3, Golga5, Kctd6, Prnp, Chpf2, Isg20, Gnl1, Hsf2, Slc25a22, Sec23ip, Kansl2, Zfpl1, Slc35a2, Fxyd5, Derl1, Aacs, Mgat4b, Lpin1, Fads3, Ly6c1, Gfpt1,
Pofut2, Alpl, Npc2, Col15a1, Pold1, Wbp2, Cog6, Coq8b, Mcrip1, C9orf72, Repin1, Des, Zfp52, Atl2, Copz2, Rbp4, Rangap1, Tmem43, Bmp1, Nupr1, Bcl3, Hcfc1r1, Arf4, Ftl1, Plekha3,
Ddit4, Ca6, Sqle, Gosr2, Cry2, Coxfa4l2, Rnmt, Ptp4a3, Akirin2, Kcnj15, Acbd3, Scn1b, Klf16, Extl1, Copz1, Acaa1b, Rad18, Recql4, Ghrh, Npc1l1, Mapk7, Phospho1, Mef2d, Nrcam, Hmox1,
Dazap1, Pip4p1, Pnp, Tap1, Fhip2a, Nt5dc3, Lcn2, Lemd2, Plk2, Tmem184b, Kalrn, Snrpa, Dbp, Pi4k2a, Gorasp2, Cdc20, Ksr1, Acsf2, Fdft1, Rassf7, Hdgfl2, Ly6a, Nfe2l1, Stat2, Krt19

Down-regulated or lower (250):
Mttp, Ppp1r9a, Dnhd1, Mical2, Ccdc69, Ankrd1, Camta2, Pip5k1c, Fam120c, Irs2, Pcdh7, Tmem62, Tmem91, Atf5, Mgst1, Zfp719, Iftap, Cyp27a1, Eme2, Zfp386, Dscc1, Gm28557, Bmal1, Hp, Zfp953,
Vps13a, Pank1, Trim2, Zfp950, Gm9403, Gm2026, Rufy1, Pfkfb2, Katnal2, Hoxa5, Acad12, Nqo2, Mbnl1, Cflar, Zmat1, Zfp128, Ganc, Itga1, Cacnb4, Stag1, Zfp65, Zfp808, Sox6, Dzip3, Slc25a34,
Gpr35, Gbp2, Dock9, Acad11, Gabpb2, Abcd2, Ift81, A930004D18Rik, Tmem80, Aqp7, Pkd2l2, Angpt1, Fzd4, Srr, Phlpp2, Pcdhgc3, Inca1, Zranb3, Sctr, Nfe2l3, Mamld1, Etfbkmt, Ttc41, Prune2, Cdkn3,
Thbs1, Mvb12b, Lep, Lmod1, Zfp62, Pola1, Spag6, Slfn9, Zfp959, Pcf11, Clcn4, Cilp, AW146154, Prkag2, Gm8113, Gm42715, Nabp1, Naa20, Cpt1b, Tbc1d32, Gstt1, Ppargc1a, Aspa, Gm4631, Ccdc62,
Zbtb20, Atp1a2, Ccl2, Ubac1, Fam53b, Garre1, Hnrnpm, Dna2, Zfhx4, Wdr93, 1600014C23Rik, Dhx9, Kif13a, Adrb3, Adgre5, Btg2, Kat2b, Enpp4, Catsper2, Dusp4, Cish, Pfas, Rmnd1, Lgr6, Arhgap31,
Sorbs1, Skida1, Cyb5d2, Mylk, Lrif1, Kcnb1, Slc4a2, Gm45062, Svep1, Impdh1, Adhfe1, Pcdhga6, Pdzd2, Dgcr8, Mblac2, Brca2, Lrrc58, Ldhb, Prim1, Ankef1, Cped1, Ccdc167, Prelp, Fus, Zfhx2,
Kmt5b, Zswim9, Slc40a1, Slc60a2b, Irs3, Ngly1, Invs, Fam13a, Hemk1, 1700001J11Rik, Ifngr1, Mtif2, Akap12, Rpl9-ps6, Prox1, Tmc3, Tmem267, Mapda, Spa17, Ebf2, Acyp2, Zfp933, Pcdhga8, Zfp518a, Inha,
Acsm3, Bbs12, Mims1, Aox1, Rnf125, Wnt5a, Rgs2, Prrg1, Cd83, Ube4a, mt-Nd3, D3Ertd751e, Fgf1, Thap6, Ercc4, Krcc1, mt-Cytb, Ncoa5, Tsc22d1, Gm29603, Ppp1r26, Luzp1, Dusp1, Spata6l, Zfp964,
Zfand1, Acvr1c, Gm6293, Cst3, Tor1aip1, Hivep2, Dnajc28, Cdh2, Kctd12b, Trabd2b, Tasor, Zfp111, Tnrc6b, H6pd, Acss3, Tmem182, Zfp644, Klhl23, Zfp532, Oxsm, BC028528, Ccdc9b, Cntnap1, Rab43, Fgf2,
Obsl1, Pafah2, Nudt12, Zfp955b, 6430550D23Rik, Cd46, Lrriq3, Pts, Cfap68, Agbl3, Syn2, Zfp512b, Pigl, Coq8a, Zfp119a, Zbtb4, Nfyc, Steap4, Cep41, Rmdn1, Rpgrip1l, Ift70b, Phactr2, Fgd4, Gm20257

Gene list: Bml-260 Dmso Iso Revealing GSE129791 2
Study: GSE129791
